Organism: Homo sapiens
Source: Enrichr library Drug Perturbations from GEO
Set type: genes differentially expressed after treatment with a drug or compound
Resource: http://www.ncbi.nlm.nih.gov/geo/

Up-regulated or higher (252):
TP63, PRR16, LPIN1, ETFBKMT, FBXL2, CLTCL1, ARHGEF17, MIRLET7C, P2RX7, PDE4DIP, FLVCR2, SNORD13P1, ANK3, PRELP, SCN9A, WDR91, ATL1, ABLIM1, RNF122, LRRTM4, LPAR4, COL8A1, YPEL2, SAMD5, COX7B,
ZNF737, LYPD6, H2AC17, CCNG1, TCF4, SOX2, SEMA3D, TAB3, SOX6, ZNF75D, PALLD, KLHL7, STXBP6, IGSF11, NNT, AIF1L, ATP6V0A4, C1orf220, SMAD9, PLXNB1, MPPED2, H2BC21, COBL, QDPR, DCT,
LOC100134868, TUBA1A, CCN1, SUMO1P3, TMTC1, ITGA8, SESN3, CCL2, RSAD2, AMZ2P1, DNM3, CITED2, PROM1, MACIR, LRRN3, PLK2, SV2C, RDH10, KCNS3, PDZRN3, PTAR1, ZNF667-AS1, MATN2, SYDE2, LDB1,
RPUSD3, SNORD41, LOC100034248, ERBB3, MEGF9, LOC645188, TPTE2P3, TBX2, ZNF93, GTF2IRD2B, ARHGEF9, ST6GALNAC2, ARRDC4, PLPP1, PIK3R3, C12orf60, LOC100129884, CERT1, HDAC9, PCDHB18P, PRUNE2, RARB, ID2, SLC46A3, PLCE1,
SHC4, ACAN, DLX5, TMEM47, ANKRD50, TRIM32, SMAD6, ARMCX2, FAS, SNAI2, ZNF610, GADD45B, AMOTL2, PLD1, B3GALT2, C1GALT1, IFIT1, CRYAB, RHOBTB3, MAF, SNORD1B, RNF150, IFT81, RHOBTB1, SEMA6D,
FOSL2, ZNF487, SLITRK6, VXN, ALDH1B1, LPAR1, HSPA2, SLC25A10, SORT1, MKRN9P, MARCKS, TUBB2B, SUOX, SEMA3C, ZNF608, TFAP2A, CITED1, SNORA16B, AKR1C2, CDADC1, ZEB2, NCOA2, STK32A, CNTN6, STAT2,
EVA1A, MAMDC2, KIF13A, CA8, SETDB2, IFI44, GASK1B, PPFIBP2, GAS2, MEIS2, TAS2R16, FOXD3, ARMC9, PLEKHA7, PCDHB5, LCE2C, PIK3C2B, MEF2C, BTG2, FBXO16, NEK11, DNAJB4, LIMCH1, LGR4, FIGN,
PRKD1, DEPP1, HAS2, PLEKHG1, CHN1, SEMA6A, APOLD1, APBB2, LINC00518, KCNJ10, TJP2, TLDC2, OCR1, MOB3B, C6orf52, SWT1, MID1, LOC100128288, DHRS3, FLRT1, PLCL2, GCNT2, ID3, TMEM117, CPM,
FHDC1, TRPM3, JAKMIP2, KLF5, EEIG2, TUBD1, PRICKLE1, ZNF280A, FAM120C, TRIM2, PLAAT3, VLDLR, TXNIP, MLIP, MIR99AHG, PCDH18, ARHGEF3, APH1B, TP53INP1, MYOT, ADHFE1, TSC22D1, NIBAN1, AJUBA, UGT8,
MIR9-2HG, RPS27L, SPINK5, KANSL1L, STK38, RALGPS2, ADAMTS15, NOTCH1, SNORA20, TLCD4, EHHADH, GAB2, MIR181A2, C12orf76, MTCL1, GRAMD2B, ACBD7, KLHL24, BMF, SLC25A30, RASGRP1, CD86, FAT4, LOC728819, SOX4,
GTF2A1L, CFL2

Down-regulated or lower (348):
ABHD17C, ACSL3, ACSS2, ACSS3, ADAMTS1, ADAMTS6, ADAMTS9, ADM, AEN, AFF3, AGO2, AIM2, AKAP6, ALKBH8, AMACR, AMIGO2, AMOTL1, ANGPTL1, ANKRD1, ANKRD10, ANKS1A, ANO1, AP1AR, APOBR, ARHGAP5-AS1,
ARHGEF2, ATP10A, ATP2B1, ATP9A, ATXN1, B4GALT6, BACH1, BCAT1, BCL2A1, BHLHE40, BIN3, BIRC3, BLID, BMERB1, BMP6, BRSK1, C2CD2, C3orf52, C8orf74, CCN2, CCNA1, CCND1, CD200, CDC25A, CDC42EP3,
CDK6, CEMIP, CEMIP2, CHST2, CLDN20, CNKSR3, CNTNAP3, COL19A1, COL6A3, CORO2B, CPEB4, CPSF4L, CREB5, CXCL8, DCBLD2, DCSTAMP, DDX21, DEFB134, DGKD, DLG3, DLX1, DLX2, DND1, DOT1L, DUSP1,
DUSP4, DUSP5, DUSP6, DUSP7, E2F5, EGR1, EGR3, EHBP1, ELAVL2, ELK3, ENTPD7, EPHA2, ERRFI1, ETV1, ETV4, ETV5, ETV6, EWSAT1, F3, FAM131B, FAM86C1P, FBXW7, FGF5, FGL2, FHOD1,
FLI1, FLJ32742, FLJ42627, FLRT3, FOSB, FRMD4A, FRMD8, FST, GAS5, GDF15, GEM, GJA5, GLI2, H2BW4P, HBEGF, HES1, HIPK2, HIVEP1, HIVEP3, HK2, HMGA2, HOMER1, HOXB2, HR, HRH2,
IER2, IER3, IFFO2, IGF2BP2, IL10, IL11, IL12A, INHA, INHBA, INPP5F, IRF2, JAG1, JARID2, KANK1, KCNE4, KCNH1, KCNJ12, KCNN4, KCNQ5, KCTD5, KDM7A, KIAA0040, KLF10, KLF4, KPNA4,
KRT17P5, KRTAP7-1, LAT, LDLR, LEF1, LIF, LIMK1, LIMS1, LIMS3-LOC440895, LINC00189, LINC00310, LINC02961, LONRF2, LONRF3, LRATD2, LRFN5, LTV1, LYAR, MAFF, MALT1, MAML3, MAP2K3, MAP3K1, MAP3K5, MAPK8,
MCL1, MDGA1, MEOX2, MEX3C, MFSD2A, MGLL, MIMS1, MIR100, MIR155HG, MIR182, MIR197, MIR19B1, MIR221, MIR29A, MIRLET7A2, MOSMO, MPZL3, MRGPRX4, MRPS6, MSANTD4, MSMO1, MTAP, MYC, MYCT1, MYEOV,
MYOD1, NDP, NEK10, NFATC2, NHSL1, NIP7, NIPAL1, NOP16, NR2F2, NR4A2, NR4A3, NT5E, NUMB, OR1D5, OR3A3, OTUD4, PAQR5, PAX8-AS1, PDE9A, PDGFA, PDGFRA, PDLIM4, PFKFB3, PFKFB4, PGF,
PHC2, PIM3, PITPNC1, PLXNA2, PMAIP1, PNP, POLR1B, PPP1R18, PPP1R9A, PRMT2IP, PRRX1, PTGS2, PTPRE, PXK, PXYLP1, RASA2, RASA3, RASD2, RBM18, RCAN1, REM1, RFX8, RGS17, RIOK1, RIPK4,
RND3, RNF145, RNF157, RPF2, RPS6KA5, RPSAP52, RRS1, RUBCNL, SEMA7A, SERPINB8, SERPINE1, SH2B3, SH3TC1, SINHCAF, SLC12A8, SLC16A6, SLC20A1, SLC25A37, SLC2A14, SLC2A3, SLC35G2, SLC43A3, SLC4A7, SLC5A3, SLC67A1-AS,
SMAGP, SMOX, SMURF2, SNED1, SNHG1, SNORD20, SNORD25, SNORD26, SNORD27, SNORD30, SNORD44, SNORD4A, SNORD77, SNORD78, SNORD79, SPATA13, SPRED1, SPRED2, SPRY1, SPRY2, SPRY4, SSH1, ST3GAL1, ST3GAL5, STAMBPL1,
STC1, STEAP2, STK10, STK17A, STX1A, SUPT20HL2, SYNJ2, SYT6, TAC1, TAFA2, TAGLN3, TBX3, TFAP2C, TFAP4, TGFA, THUMPD3-AS1, TIAM2, TLR4, TMEM229A, TMEM87B, TMT1B, TNFAIP3, TNFAIP6, TOP1, TRAF1,
TRIB1, TRIB2, TRIM51, TRIM8, TUBE1, TWNK, UAP1, UBASH3B, UBXN10, UCN2, ULBP1, VEGFA, VWA5A, WDFY2, WDR3, WNK4, WNT5A, ZBTB21, ZCCHC24, ZEB1, ZFP69B, ZIC2, ZNF215

Gene set: PLX4032 DB05238 human GSE24862 sample 2569
Study: GSE24862
